Gene set: Almonertinib (mesylate)_NCI-H2347
Species: Homo sapiens
Database: Harmonizome dataset Tahoe Therapeutics Tahoe 100M Perturbation Atlas
Description: Almonertinib (mesylate) perturbation in NCI-H2347 cell line (Tahoe Therapeutics)
Set type: drug perturbation
Association: gene-drug perturbation associations by differential expression of gene following drug perturbation
Measurement: gene expression by RNA-seq

Increased expression (100):
- GRB10 (growth factor receptor bound protein 10)
- PABPC1 (poly(A) binding protein cytoplasmic 1)
- IGFBP3 (insulin like growth factor binding protein 3)
- HSP90B1 (heat shock protein 90 beta family member 1)
- CALR (calreticulin)
- ERO1A (endoplasmic reticulum oxidoreductase 1 alpha)
- MYH9 (myosin heavy chain 9)
- G0S2 (G0/G1 switch 2)
- VEGFA (vascular endothelial growth factor A)
- LAMB3 (laminin subunit beta 3)
- FNDC3B (fibronectin type III domain containing 3B)
- HMGA1 (high mobility group AT-hook 1)
- HNRNPA1 (heterogeneous nuclear ribonucleoprotein A1)
- PPP1R15A (protein phosphatase 1 regulatory subunit 15A)
- EEF1G (eukaryotic translation elongation factor 1 gamma)
- CD109 (CD109 molecule)
- UBA6 (ubiquitin like modifier activating enzyme 6)
- KMT2E (lysine methyltransferase 2E (inactive))
- RPS3 (ribosomal protein S3)
- FAM13A (family with sequence similarity 13 member A)
- HSP90AB1 (heat shock protein 90 alpha family class B member 1)
- MYL6 (myosin light chain 6)
- TSC22D2 (TSC22 domain family member 2)
- RPS29 (ribosomal protein S29)
- ACTG1 (actin gamma 1)
- HILPDA (hypoxia inducible lipid droplet associated)
- RPL23 (ribosomal protein L23)
- APLP2 (amyloid beta precursor like protein 2)
- GPRC5A (G protein-coupled receptor class C group 5 member A)
- HNRNPA2B1 (heterogeneous nuclear ribonucleoprotein A2/B1)
- BHLHE40 (basic helix-loop-helix family member e40)
- MSN (moesin)
- FN1 (fibronectin 1)
- MT2A (metallothionein 2A)
- RBPJ (recombination signal binding protein for immunoglobulin kappa J region)
- SLC5A3 (solute carrier family 5 member 3)
- RPS8 (ribosomal protein S8)
- CLIP4 (CAP-Gly domain containing linker protein family member 4)
- SLC2A3 (solute carrier family 2 member 3)
- AREG (amphiregulin)
- B4GALT5 (beta-1,4-galactosyltransferase 5)
- SEMA3B (semaphorin 3B)
- FHIP1A (FHF complex subunit HOOK interacting protein 1A)
- RPL9 (ribosomal protein L9)
- ARRDC3 (arrestin domain containing 3)
- TOP1 (DNA topoisomerase I)
- NFKBIA (NFKB inhibitor alpha)
- ITCH (itchy E3 ubiquitin protein ligase)
- RACK1 (receptor for activated C kinase 1)
- HLA-A (major histocompatibility complex, class I, A)
- IFITM1 (interferon induced transmembrane protein 1)
- NDRG1 (N-myc downstream regulated 1)
- DDIT4 (DNA damage inducible transcript 4)
- HLA-B (major histocompatibility complex, class I, B)
- FXR1 (FMR1 autosomal homolog 1)
- MXD1 (MAX dimerization protein 1)
- CCNY (cyclin Y)
- FOSL1 (FOS like 1, AP-1 transcription factor subunit)
- LDHA (lactate dehydrogenase A)
- RPL13A (ribosomal protein L13a)
- SPTBN1 (spectrin beta, non-erythrocytic 1)
- HNRNPH1 (heterogeneous nuclear ribonucleoprotein H1)
- RAD23B (RAD23 nucleotide excision repair protein B)
- MBOAT2 (membrane bound glycerophospholipid O-acyltransferase 2)
- CTBP2 (C-terminal binding protein 2)
- HDGF (heparin binding growth factor)
- UBE2E1 (ubiquitin conjugating enzyme E2 E1)
- P4HB (prolyl 4-hydroxylase subunit beta)
- NUP58 (nucleoporin 58)
- B2M (beta-2-microglobulin)
- FLNB (filamin B)
- UBE2H (ubiquitin conjugating enzyme E2 H)
- NPEPPS (aminopeptidase puromycin sensitive)
- SREK1 (splicing regulatory glutamic acid and lysine rich protein 1)
- MRPS6 (mitochondrial ribosomal protein S6)
- S100A10 (S100 calcium binding protein A10)
- TRA2B (transformer 2 beta homolog)
- EEF1A1 (eukaryotic translation elongation factor 1 alpha 1)
- CD47 (CD47 molecule)
- AHDC1 (AT-hook DNA binding motif containing 1)
- SETD5 (SET domain containing 5)
- ZNF292 (zinc finger protein 292)
- COX6C (cytochrome c oxidase subunit 6C)
- RPLP2 (ribosomal protein lateral stalk subunit P2)
- RPL37 (ribosomal protein L37)
- SACK1A (scaffolding CK1 anchoring protein A)
- MSI2 (musashi RNA binding protein 2)
- P4HA1 (prolyl 4-hydroxylase subunit alpha 1)
- PLAU (plasminogen activator, urokinase)
- PPARD (peroxisome proliferator activated receptor delta)
- RPS13 (ribosomal protein S13)
- PLEC (plectin)
- RPS12 (ribosomal protein S12)
- QKI (QKI, KH domain containing RNA binding)
- FTH1 (ferritin heavy chain 1)
- TMED9 (transmembrane p24 trafficking protein 9)
- RBCK1 (RANBP2-type and C3HC4-type zinc finger containing 1)
- SEC23A (SEC23 homolog A, COPII component)
- SLC2A1 (solute carrier family 2 member 1)
- PLOD2 (procollagen-lysine,2-oxoglutarate 5-dioxygenase 2)

Decreased expression (100):
- YWHAZ (tyrosine 3-monooxygenase/tryptophan 5-monooxygenase activation protein zeta)
- HSPA5 (heat shock protein family A (Hsp70) member 5)
- NPM1 (nucleophosmin 1)
- GAPDH (glyceraldehyde-3-phosphate dehydrogenase)
- ITGA2 (integrin subunit alpha 2)
- TXNRD1 (thioredoxin reductase 1)
- TMSB10 (thymosin beta 10)
- DCBLD2 (discoidin, CUB and LCCL domain containing 2)
- PARP14 (poly(ADP-ribose) polymerase family member 14)
- CALM2 (calmodulin 2)
- UBC (ubiquitin C)
- CD55 (CD55 molecule (Cromer blood group))
- LOC112694756 (uncharaterized LOC112694756)
- ALCAM (activated leukocyte cell adhesion molecule)
- RPLP0 (ribosomal protein lateral stalk subunit P0)
- ZSWIM6 (zinc finger SWIM-type containing 6)
- AHNAK (AHNAK nucleoprotein)
- ATP1B1 (ATPase Na+/K+ transporting subunit beta 1)
- CCND1 (cyclin D1)
- RPLP1 (ribosomal protein lateral stalk subunit P1)
- DSG2 (desmoglein 2)
- TM4SF1 (transmembrane 4 L six family member 1)
- TBL1XR1 (TBL1X/Y related 1)
- RPL4 (ribosomal protein L4)
- FTL (ferritin light chain)
- ZC3H11A (zinc finger CCCH-type containing 11A)
- NFKB1 (nuclear factor kappa B subunit 1)
- MAP4 (microtubule associated protein 4)
- OSMR (oncostatin M receptor)
- POTEF (POTE ankyrin domain family member F)
- CALM1 (calmodulin 1)
- HDLBP (high density lipoprotein binding protein)
- ANXA2 (annexin A2)
- EIF4G2 (eukaryotic translation initiation factor 4 gamma 2)
- NEK7 (NIMA related kinase 7)
- EXT1 (exostosin glycosyltransferase 1)
- GNAS (GNAS complex locus)
- ARL6IP1 (ARL6 interacting reticulophagy regulator 1)
- CAPN2 (calpain 2)
- CTNNB1 (catenin beta 1)
- SGMS2 (sphingomyelin synthase 2)
- MATR3 (matrin 3)
- ARIH1 (ariadne RBR E3 ubiquitin protein ligase 1)
- IFI27 (interferon alpha inducible protein 27)
- SLC34A2 (solute carrier family 34 member 2)
- MAP1B (microtubule associated protein 1B)
- ANKRD17 (ankyrin repeat domain 17)
- ARHGAP5 (Rho GTPase activating protein 5)
- USP15 (ubiquitin specific peptidase 15)
- PLEKHA5 (pleckstrin homology domain containing A5)
- TJP1 (tight junction protein 1)
- LMO7 (LIM domain 7)
- STAT1 (signal transducer and activator of transcription 1)
- VDAC1 (voltage dependent anion channel 1)
- TXNIP (thioredoxin interacting protein)
- STT3B (STT3 oligosaccharyltransferase complex catalytic subunit B)
- CENPF (centromere protein F)
- TNFRSF21 (TNF receptor superfamily member 21)
- ARF1 (ARF GTPase 1)
- CTNNA1 (catenin alpha 1)
- EIF4A2 (eukaryotic translation initiation factor 4A2)
- TKT (transketolase)
- EDIL3 (EGF like and discoidin domains 3)
- RPS5 (ribosomal protein S5)
- GLS2 (glutaminase 2)
- EGFR (epidermal growth factor receptor)
- MACC1 (MET transcriptional regulator MACC1)
- OXSR1 (oxidative stress responsive kinase 1)
- SEPTIN11 (septin 11)
- PPP2R3A (protein phosphatase 2 regulatory subunit B''alpha)
- SEPTIN7 (septin 7)
- ANKRD28 (ankyrin repeat domain 28)
- RSRC1 (arginine and serine rich coiled-coil 1)
- LRPPRC (leucine rich pentatricopeptide repeat containing)
- UBR5 (ubiquitin protein ligase E3 component n-recognin 5)
- MBNL1 (muscleblind like splicing regulator 1)
- ARB2A (ARB2 cotranscriptional regulator A)
- TAX1BP1 (Tax1 binding protein 1)
- CYRIB (CYFIP related Rac1 interactor B)
- MYO6 (myosin VI)
- RYBP (RING1 and YY1 binding protein)
- DDX60 (DExD/H-box helicase 60)
- ERC2 (ELKS/RAB6-interacting/CAST family member 2)
- TFPI2 (tissue factor pathway inhibitor 2)
- PARD3 (par-3 family cell polarity regulator)
- PALLD (palladin, cytoskeletal associated protein)
- PTGES3 (prostaglandin E synthase 3)
- ZBTB38 (zinc finger and BTB domain containing 38)
- CHD1 (chromodomain helicase DNA binding protein 1)
- RAB11FIP1 (RAB11 family interacting protein 1)
- ABL2 (ABL proto-oncogene 2, non-receptor tyrosine kinase)
- ROCK1 (Rho associated coiled-coil containing protein kinase 1)
- NKTR (natural killer cell triggering receptor)
- PNRC1 (proline rich nuclear receptor coactivator 1)
- CCNB1 (cyclin B1)
- LPP (LIM domain containing preferred translocation partner in lipoma)
- KIF5B (kinesin family member 5B)
- NFE2L2 (NFE2 like bZIP transcription factor 2)
- SP100 (SP100 nuclear body protein)
- IFRD1 (interferon related developmental regulator 1)
